Gene set: MGS1302 Murine heart left ventricle particulate matter exposure CD1 congestive heart failure model v WT GSE17478
Species: Mus musculus
Database: Enrichr library SysMyo Muscle Gene Sets
Study: GSE17478
Set type: genes differentially expressed in disease samples or models against controls
Resource: http://sys-myo.rhcloud.com/

Down-regulated or lower (92):
Abca4 Abcc9 Abhd18 Adhfe1 Adra1b Ano10 Apbb1 As3mt Asb12 Asb15 Bckdhb Ca14 Cabcoco1 Cenpf Cep128 Cep85 Ces1d Chac2 Cmbl Corin Cpeb3 Dbt Dgat2 Dglucy Dhrs7c
Dnajc28 Echs1 Efnb3 Egflam Entpd5 Epb41l3 Epha4 Fitm1 Fkbp4 Fndc5 Gca Gm6419 Gnmt Gpr22 Gstk1 Hadhb Hopx Hrc Ift81 Impa2 Itgb6 Kcnd2 Kcnj3 Klhl23 Kyat3
Lgals4 Lrtm1 Mccc2 Metap1d Mettl28 Mlf1 Mme Mmut Mrgprh Mterf2 Mtrf1l Mylk4 Nadk2 Nqo2 Osgepl1 Pah Pdp2 Pla2g4e Plekhh1 Plxnb1 Ppil1 Ppm1k Ppm1l Rbfox1 Rhd
Rpl3l Rtn2 Shld1 Slc22a3 Slc25a26 Slc2a12 Slc36a2 Slc41a3 Spryd7 Tbc1d10c Tbc1d4 Tcaim Ttll1 Wnt5a Yipf7 Zfp612 Zfp692
